# GW-0742

Organism: Homo sapiens
Source: Enrichr library LINCS L1000 Chem Pert Consensus Sigs
Set type: genes differentially expressed after treatment with a drug or compound
Resource: https://maayanlab.cloud/sigcom-lincs/#/Download

Up-regulated or higher (244):
PLPP3, STOM, NPY1R, MSMB, CDC25A, STK17A, MOCOS, TXN, TM4SF1, MT3, FZD10, DDN, VWF, MARCKSL1, MDFIC, TMEM268, MAPK1, RAD23B, MCAM, ALDH3A2, KIAA0753, C1S, KRAS, SEMA6A, CD93,
DCK, COTL1, WTAP, CRK, PKN1, LRRFIP1, PLA2G2A, CHMP4A, FOSL1, MCL1, HOPX, ACTR3B, GINS3, CD163, SOSTDC1, SLC27A2, TSPAN12, MRTFB, GYG1, PEX7, AKAP12, EIF5, KIT, CDH6, EPN2,
AQP3, TMEM176B, SECTM1, NPAS2, YWHAB, SYNCRIP, PLPP2, SMARCD3, PUF60, C1R, TMX1, SPTSSA, MSLN, NNMT, WWTR1, AGTR1, MGLL, E2F2, ACAT2, NCAN, AMD1, FOXF1, NKG7, CXCL14, CHEK2,
DLC1, RIPK2, MAP3K5, CLU, PLAT, CYBRD1, FGF13, CCND2, CHST2, CD36, ABCC5, RBFOX1, ZNF134, TENT5C, PTP4A1, KRT7, NRGN, PDIA3, ATP1B3, NAMPT, LPP, MAPK1IP1L, PLN, ELOVL6, AHNAK,
GCLC, GALNT11, UGDH, PTHLH, AKR1B10, CFD, CTSC, ARPP19, LYN, HAT1, WSB2, YBX3, FGFR3, ETS2, ENG, PTGER4, TRH, EEF1D, AKAP7, ECPAS, NUTF2, HOXB2, DNM1L, PTX3, CD44,
MPO, NETO2, CRIP2, CDK6, TFPI, ITGAE, SORBS2, FHL1, PRKAR2B, ITPR1, NFIB, ASPH, GLIPR1, SSR1, KANK2, HNRNPL, KLF4, PODXL, PDLIM3, CD46, MRPS2, TSPAN4, GLUL, FLT3, GLUD1,
ITPKA, RGCC, EEF1E1, GPM6A, DCLK1, HPCA, CXCL13, SINHCAF, TMEM158, HYAL2, RCN1, CDH2, CHP1, UGT2B28, P2RX5, ATP2B1, LSM5, PLTP, INPP5A, CYTIP, PDE10A, GUCY1A1, PALMD, PLAAT4, FBLN5,
TPSAB1, CAST, CDH5, CIAPIN1, OAT, RNF138, NR2F2, PDE4D, FECH, ERLIN2, METTL9, MAP7, TTC19, KIF5C, PON2, ALDH3A1, KCND3, SCO2, SPARCL1, SACS, GRB14, GZMA, CXCL12, AGPS, CRIP1,
DEFA6, EOGT, DZIP1, EIF5A, C7, TOR3A, PPP1R2, NID1, TCF21, PDE2A, MUC5B, PRKACB, NDRG2, CCDC91, ACYP2, TPPP3, FBXO11, NOTCH2, HEY1, EIF3I, GLUD2, ZNF586, NR2F1, CCL19, PARP2,
REG1A, ARL4A, IL7R, IARS2, EPCAM, PECR, HBB, QKI, ENO3, WFDC1, PRKCB, GPD1L, BNIP2, PTGER2, GNG11, SNTB2, CAPN2, PAEP, SGK1

Down-regulated or lower (244):
ABAT, ABCA5, ABCG1, ACOX1, AFP, AKR7A2, ALB, ALDH4A1, ALG8, AMPD3, ANXA3, ANXA9, APOD, ARCN1, ARMCX1, ARMCX2, ARMCX3, ARMCX6, ASL, ASPN, ASS1, ATP10D, ATP6V0E1, ATP6V1D, AVIL,
BEX1, BEX3, BEX4, BHLHE41, BST1, CALR, CAPN3, CBLB, CCL4, CCRL2, CD40, CDA, CDC20, CDH1, CDK5RAP3, CEMIP, CHAC1, CHI3L1, CHIC2, CLC, CLIP2, CLTB, CLTC, CNPY3, COL10A1,
COL11A1, COL5A1, COL6A1, COMP, CRABP1, CSAD, CSF2RA, CTSH, CTSK, CTSV, CX3CR1, CXCL5, DAP, DDX42, DHRS2, DKK1, DKK2, DNMT3A, DNTT, ECM1, EFHD1, EGFL6, ELN, EPHA3, ESR1,
EVI2A, EXOC1, F5, FBP1, FEZ1, FRMD4B, FUT8, GAS6, GATA3, GRAMD2B, GRP, GSDME, HBP1, HERC5, HERPUD1, HOOK2, HPGD, HS3ST1, HSD17B14, IFI27, IFI44, IFI44L, IFI6, IFIH1, IFIT1,
IFIT3, IFIT5, IFITM1, IL1A, IL1RN, IPO9, IRF9, IRS1, ISG15, ITGAM, ITSN2, JMJD6, KMT5B, KTN1, LAMA3, LAT2, LCP1, LGR5, LRRC15, LYST, MAEA, MAGED1, MAMLD1, MAN2B1, MATN2,
MEA1, MED13, MED14, MFAP2, MLPH, MMP11, MRC2, MRPS16, MTUS1, MX1, MXRA5, MXRA8, MYO1D, NAB1, NAGK, NAP1L3, NAT1, NCF2, NDUFB1, NR1D2, NSG1, NSUN5, NT5E, OAS1, OAS2,
OFD1, OLFML2B, OLFML3, P4HTM, PAN2, PCGF3, PCNA, PDE4DIP, PDE8A, PER3, PFKL, PFKP, PGF, PGGHG, PI3, PILRB, PKD2, PKM, PLEKHB1, PLEKHM1, PLXNC1, PMM2, PPFIA1, PPFIBP2, PPP1R13B,
PPP1R3C, PRPF3, PTGS2, PTN, PTTG1, PTTG1IP, PVALB, PXDN, RBCK1, RELB, RHBDF1, RHOD, RSBN1, RTL8C, S100A7, SASH3, SC5D, SCG2, SCPEP1, SEMA3C, SFRP4, SLC26A2, SLC27A3, SLC46A3, SLC67A1,
SMARCA1, SMCO4, SNX5, SNX7, SORL1, SOX4, SOX9, SPINK1, SPINT2, SPP1, SRC, SULF1, SULT1C2, SYBU, SYNJ2, TBC1D8B, TCEAL9, TEX10, TFF1, THBS2, TIMP3, TKTL1, TM4SF5, TMPRSS3, TNS3,
TREM2, TRIM2, TRPM4, TSPAN15, TTC1, TTC3, TWIST1, UBA1, UBL3, USP6NL, VAMP3, VAT1, VPS8, WDR19, WDTC1, WSB1, ZIC1, ZSWIM8, ZW10
